Organism: Homo sapiens
Source: Harmonizome dataset Tahoe Therapeutics Tahoe 100M Perturbation Atlas
Set type: drug perturbation
Association: gene-drug perturbation associations by differential expression of gene following drug perturbation
Measurement: gene expression by RNA-seq

Increased expression (100):
TBL1XR1, GAPDH, ZNF292, MYH9, FHIP1A, GBE1, PRELID2, FTH1, FXR1, HELZ, NCKAP1, SNX9, FNDC3B, DHX15, RYBP, PPP2R2A, USP9X, KDM6A, HIVEP2, BTAF1, ERO1A, DHX9, EEF1A1, TRA2A, ZNF207,
MATR3, RPL3, RLF, MED13L, ADAM9, CCNL1, YAP1, ACTR3, AFDN, NRIP1, WAC, DYRK1A, LRRFIP2, CDC73, TFG, MEMO1, PUM1, SFPQ, SMAD3, MKLN1, YEATS2, WDFY3, FUBP1, TOP2B, UBQLN1,
TRIO, ZNF638, ANXA11, NAMPT, PICALM, USP3, STRN3, VAPA, STT3B, UBE2E2, INSIG2, MSI2, TCERG1, ZNF148, MAP4K4, KIAA1328, SLC35F5, OSBPL9, APP, RBM33, CNOT1, NUP58, PSMD14, LRBA, AHCTF1,
SRPK2, MACROD2, CNOT4, IPO7, NBAS, DIAPH1, HNRNPH3, FAM13B, HNRNPA2B1, ANKRD17, PTK2, NPM1, LUC7L3, ZNF644, ARIH1, AKAP13, RAB3GAP1, PPP1R15A, ATP13A3, EGLN1, RANBP2, SPOPL, CD46, SCARB2, SMAD4

Decreased expression (100):
MT2A, DCBLD2, FTL, TMSB10, PAX8, RPL35A, TPT1, RPS8, LAMB3, ALCAM, B2M, ASPH, RPS19, RPL23, RPS3, PTMA, RPL31, RPLP2, HSPA5, RPL19, RPS27A, ANXA2, RACK1, RPL37A, CREB5,
LAMC2, ENO1, TPM4, RPL9, RPL35, HMGA1, TMSB4X, RPS6, SIPA1L3, RPS14, RPL12, RPL26, RPS29, RPS12, S100A9, MKI67, FLNB, BICD1, DLC1, BRIP1, RPL18, LRRFIP1, SYNE2, RPS16, ITGB8,
RPL36, EIF1, HMGA2, RPL7A, LIMCH1, RHEX, ZBTB20, TPI1, PHLDB2, H1-0, ZFP36L1, PTPRF, RPL32, MT1X, RPS27, VCAN, AHNAK, LDHA, EGFR, MYOF, SRGAP1, ARHGAP29, SVIL, CD44, RPL10A,
DSCAML1, ANXA3, CCDC138, NUFIP2, RPS13, RPS17, RPL37, EZR, VCL, NME2, S100A6, VIM, RPL36A, UBXN4, KAZN, EIF2S2, RPL7, LAMA4, MYL12A, RPL27A, TAF1D, RPS5, ITGA3, CANX, MAML2

Set: Bosentan (hydrate)_HEC-1-A
Bosentan (hydrate) perturbation in HEC-1-A cell line (Tahoe Therapeutics)
